Set: LJP005 MCF7 3H-geldanamycin-1.11
Species: Homo sapiens
Database: Enrichr library LINCS L1000 Chem Pert
Set type: genes differentially expressed after treatment with a drug or compound
Resource: https://clue.io/

Up-regulated or higher (56):
- ADAM10 (ADAM metallopeptidase domain 10)
- AQP1 (aquaporin 1 (Colton blood group))
- BAG3 (BAG cochaperone 3)
- BIRC2 (baculoviral IAP repeat containing 2)
- C3 (complement C3)
- CA12 (carbonic anhydrase 12)
- CD24 (CD24 molecule)
- CDH3 (cadherin 3)
- CITED2 (Cbp/p300 interacting transactivator with ED-rich tail 2)
- COL1A1 (collagen type I alpha 1 chain)
- COL5A2 (collagen type V alpha 2 chain)
- COL6A1 (collagen type VI alpha 1 chain)
- DDIT3 (DNA damage inducible transcript 3)
- DDIT4 (DNA damage inducible transcript 4)
- DNAJB1 (DnaJ heat shock protein family (Hsp40) member B1)
- DUSP22 (dual specificity phosphatase 22)
- DUSP6 (dual specificity phosphatase 6)
- EMX2 (empty spiracles homeobox 2)
- GFOD1 (Gfo/Idh/MocA-like oxidoreductase domain containing 1)
- GHR (growth hormone receptor)
- HBE1 (hemoglobin subunit epsilon 1)
- HERPUD1 (homocysteine inducible ER protein with ubiquitin like domain 1)
- HOXB7 (homeobox B7)
- HSPA1A (heat shock protein family A (Hsp70) member 1A)
- IFI6 (interferon alpha inducible protein 6)
- IFIT1 (interferon induced protein with tetratricopeptide repeats 1)
- ISG15 (ISG15 ubiquitin like modifier)
- JUN (Jun proto-oncogene, AP-1 transcription factor subunit)
- KRT19 (keratin 19)
- LEF1 (lymphoid enhancer binding factor 1)
- MICAL2 (microtubule associated monooxygenase, calponin and LIM domain containing 2)
- MMP11 (matrix metallopeptidase 11)
- MSX1 (msh homeobox 1)
- MT1E (metallothionein 1E)
- MT1F (metallothionein 1F)
- MT1G (metallothionein 1G)
- MT1H (metallothionein 1H)
- MT1HL1 (metallothionein 1H like 1)
- MT1X (metallothionein 1X)
- MT3 (metallothionein 3)
- MX1 (MX dynamin like GTPase 1)
- MXRA5 (matrix remodeling associated 5)
- NR4A2 (nuclear receptor subfamily 4 group A member 2)
- OSR2 (odd-skipped related transciption factor 2)
- PDGFD (platelet derived growth factor D)
- PLAT (plasminogen activator, tissue type)
- PSAT1 (phosphoserine aminotransferase 1)
- RBP1 (retinol binding protein 1)
- RGS2 (regulator of G protein signaling 2)
- RNASE1 (ribonuclease A family member 1, pancreatic)
- SERPINA3 (serpin family A member 3)
- SNAP25 (synaptosome associated protein 25)
- SYT1 (synaptotagmin 1)
- TFPI2 (tissue factor pathway inhibitor 2)
- TGFBI (transforming growth factor beta induced)
- TMEM123 (transmembrane protein 123)

Down-regulated or lower (42):
- TLR4 (toll like receptor 4)
- CAV2 (caveolin 2)
- SATB1 (SATB homeobox 1)
- TARP (TCR gamma alternate reading frame protein)
- ADGRL2 (adhesion G protein-coupled receptor L2)
- RGS5 (regulator of G protein signaling 5)
- C2CD5 (C2 calcium dependent domain containing 5)
- S100A8 (S100 calcium binding protein A8)
- DLG5 (discs large MAGUK scaffold protein 5)
- ARMCX1 (armadillo repeat containing X-linked 1)
- ADGRG2 (adhesion G protein-coupled receptor G2)
- IL32 (interleukin 32)
- WASHC4 (WASH complex subunit 4)
- GRB14 (growth factor receptor bound protein 14)
- CELF2 (CUGBP Elav-like family member 2)
- ADRB2 (adrenoceptor beta 2)
- IGHM (immunoglobulin heavy constant mu)
- CTNND1 (catenin delta 1)
- PLEK (pleckstrin)
- MSMB (microseminoprotein beta)
- BLNK (B cell linker)
- NELL2 (neural EGFL like 2)
- MNDA (myeloid cell nuclear differentiation antigen)
- FHL1 (four and a half LIM domains 1)
- SCYL3 (SCY1 like pseudokinase 3)
- TOX3 (TOX high mobility group box family member 3)
- CSTA (cystatin A)
- DHRS2 (dehydrogenase/reductase 2)
- SERPINB5 (serpin family B member 5)
- HLA-DQB1 (major histocompatibility complex, class II, DQ beta 1)
- CXCL9 (C-X-C motif chemokine ligand 9)
- C7 (complement C7)
- MYLK (myosin light chain kinase)
- FAS (Fas cell surface death receptor)
- MYO5C (myosin VC)
- LYZ (lysozyme)
- RNH1 (ribonuclease/angiogenin inhibitor 1)
- CCND2 (cyclin D2)
- CHRDL1 (chordin like 1)
- SNX7 (sorting nexin 7)
- GCH1 (GTP cyclohydrolase 1)
- TSPAN8 (tetraspanin 8)
